Gene list: CPC018 A549 6H-ch 55-10.0
Species: Homo sapiens
Database: Enrichr library LINCS L1000 Chem Pert
Set type: genes differentially expressed after treatment with a drug or compound
Resource: https://clue.io/

Up-regulated or higher (67):
ABCA4, ABCC8, ADCY2, ADH5, ALDOB, ALOX5AP, ANXA2P1, ANXA2P2, AP2S1, AP3S2, ASRGL1, ATP2B1, ATP5PF, AURKA, BABAM2, BAX, BSPRY, C11orf71, C2CD5, CA14, CASP1, CCDC92, CD33, CENPM, CNOT3,
COPS8, CORIN, DICER1, DLEC1, DSP, FAM234B, GATA3, GNA15, GOSR2, GPATCH1, HFE, HSP90B1, HSPH1, IFI44L, IGFBP1, IGHM, ITGB3, MELK, MNAT1, NQO2, NR2F6, NREP, NRIP3, NUS1P3, OLFML2B,
PAGR1, PHGDH, PPIG, PRCP, PTK2B, RECK, SLC27A3, SNCA, STIMATE, STXBP2, TCERG1, TMCO1, TP53BP1, TRIM13, WASHC3, ZNF586, ZNF783

Down-regulated or lower (28):
DLGAP2, IGFALS, STAMBP, ATG12, CDK16, ASF1B, BCLAF1, PLEKHH3, APOA1, ANK1, CALY, PVR, ATXN10, CUL4B, ART3, RAB11FIP2, EID1, RAB3GAP2, CENPS, CACNB2, IFT81, PHC1, ITCH, BMAL1, PWP1,
NAP1L1, HSPG2, CD320
